Set: Quiflapon
Species: Homo sapiens
Database: Enrichr library LINCS L1000 Chem Pert Consensus Sigs
Set type: genes differentially expressed after treatment with a drug or compound
Resource: https://maayanlab.cloud/sigcom-lincs/#/Download

Up-regulated or higher (236):
ABCB4, ADH1B, ADIPOQ, ADK, ADRA2A, AEBP1, AIMP2, AKAP7, ALCAM, ANK2, ANP32E, APOBEC3B, ARMCX1, ARMCX2, ARMCX3, ARMCX6, ASCL1, ASNS, ASS1, BTG1, CANX, CAVIN3, CBR3, CBS, CCDC85B,
CCDC90B, CCDC91, CCN3, CCN5, CCNB1, CCNC, CCNG2, CD248, CD36, CDC20, CDKN3, CDO1, CEBPG, CETN3, CFD, CHAC1, CHEK2, CHFR, CHMP6, CHRDL1, CKS2, CLEC3B, COL14A1, COMP, COX7A1,
CRABP1, CRABP2, CRIP2, CSTA, CTH, CTSD, CTSK, CXCL12, DCLK1, DCTN3, DDIT3, DDIT4, DEPP1, DET1, DHCR7, DLK1, DMAC2L, DNAJB9, DNASE1L3, DPYSL2, EAPP, EIF4EBP1, EIF5, ELF5, ENPEP,
F8, FABP4, FAM3C, FAR2, FBN1, FPGS, G0S2, GABRP, GAS1, GCLM, GOLGA5, GOT1, GPX7, HERPUD1, HMGB2, HMGCS1, HMOX1, HOOK2, HSPA13, ICAM2, ID2, ID4, IDI1, IFI27, IFIT1,
IFRD1, IFT74, IGF1, IGFBP1, IGFBP4, IGFBP6, IMPACT, INSIG1, ISLR, JCHAIN, JUN, KCNK2, KDELR3, KIF14, KLF2, KLF6, KLF9, KRT14, KRT15, KRT19, KYAT3, LAMP5, LEPR, LGALS3, LSM5,
LSP1, LUM, LYPLA1, MACROD1, MAD1L1, MAGED1, MAGED2, MAMLD1, MARCKS, MATN2, MCOLN3, MCTS1, MCUR1, METRN, MFAP5, MFGE8, MGP, MPC1, MT1H, MTHFD2, MX2, NES, NFATC4, NMI, NNMT,
NR1D2, NR2F6, NRCAM, NREP, NUPR1, OAT, OLFML3, PAPSS2, PCK2, PDCD4, PEG10, PEMT, PHGDH, PHLDA1, PHYH, PIMREG, PJA2, PLAAT3, PLIN2, PLK1, PLPP3, POSTN, PPIP5K2, PRDX2, PRMT3,
PROM1, PSAT1, PSMB8, PTER, PTGIS, PTTG1, PTX3, RAP2A, RARRES2, RBBP8, RBM3, RCAN1, RIOX2, RND3, RNH1, ROPN1B, RPA3, RPL10, RPP40, SCGB1D2, SCGB2A2, SCRG1, SEC24D, SEH1L, SELE,
SFRP4, SGCE, SH3YL1, SHMT2, SIX1, SLC24A3, SLC25A46, SLC2A10, SLC3A2, SMAD3, SMAP1, SRPX, STC2, TAF9, TAGLN, TCEA1, THBS2, TIMM9, TMEM267, TRIB3, TRMT11, TXNIP, UBA5, UCP2, VAT1,
VCAM1, VEGFA, VPS28, VRK1, VTCN1, WDR13, WDR41, WSB1, XBP1, XPOT, YIF1A

Down-regulated or lower (247):
ABCC1, ABCC4, ABHD6, ABL1, ACTG2, ADAMTS1, ADIPOR2, AKAP8, ALOX5AP, ANOS1, APLP2, AQP1, AQP3, AR, AREG, ARNT2, ARPP19, ATP1A1, ATP1B1, ATP6V0E2, ATP6V1D, B4GALT5, BAG3, BASP1, BMP2,
C3, CASP10, CCL20, CCL4, CCR1, CCT3, CD2, CD300A, CD46, CD74, CDC25A, CDR2L, CEMIP2, CERS2, CHERP, CLDN1, CLDND1, CLEC5A, COL4A5, COL4A6, COLEC12, CRKL, CRYM, CSGALNACT1, CSNK2A2,
CST1, CST4, CTDSPL, CUX1, CXADR, CYP4B1, DAXX, DEGS1, DGKD, DLX2, DRAM1, EFHC2, EFNA1, ELF4, ENO2, EXOC7, F2RL1, FAM171A1, FAM53C, FASTKD5, FAT1, FGF13, FGFR2, FGFR3, FILIP1L,
FKBP4, FNBP1, FOXF1, FPR1, FRY, FYB1, GABARAPL1, GAD1, GALNT2, GATA2, GNPTAB, GPATCH8, GPC4, GPM6A, GRIA2, GUCY1A1, GZMB, HBEGF, HDAC4, HIC2, HLA-DQA1, HLA-DRB1, HOPX, HPSE, HSPA1A,
HSPA4, HSPA4L, HSPB8, HSPH1, ICMT, ID1, IFRD2, IL11, IL27RA, IL2RB, IP6K2, IPO13, IRS2, ITGAM, JMJD6, KCNJ15, KLRB1, LEMD3, LIMCH1, LRIG1, LRRFIP1, LTA4H, LTB, LYPD1, M6PR,
MAOA, MAP2K1, MAP7, MAP7D1, MAST3, MBOAT7, MECOM, MICAL2, MLLT11, MMP1, MMP12, MMP9, MYBL2, MYLK, MYO10, MYRF, NACC2, NASP, NCAPD2, NDRG1, NFE2L3, NLGN4X, NPTN, NRXN3, NUP85,
OGDHL, ORC1, P3H2, PALLD, PDE4D, PDZK1IP1, PER2, PGC, PI3, PIEZO1, PLAGL2, PLAUR, PLEKHA5, PMEPA1, POLR1D, PPP1R16B, PRAME, PRDX1, PRKCB, PRRC2B, PTCH1, PTPRE, PTPRF, PUDP, PXN,
QPCT, RAB17, RAMP1, RASSF2, REG1A, REG3A, RERE, RNF11, RTN1, S100A8, SAT1, SECISBP2L, SERPINA1, SERPINB6, SERPINI1, SETD2, SFTPA2, SH3BP4, SH3GL3, SIRPA, SLC1A1, SLC1A3, SLC22A5, SLC44A4, SLC4A4,
SLC7A8, SNAP25, SNX10, SOX9, SPEN, SPOCK2, SPP1, SPRED2, STC1, STOM, SYNGR2, TARP, TCIM, TCN1, TFPI2, TGFA, TGFBI, TGM2, TM9SF3, TMC5, TMEM158, TMEM51, TMEM59, TMPRSS2, TNFAIP3,
TNFRSF1A, TOB2, TPPP3, TSC22D2, TSPAN8, TSPAN9, TXNL4B, UBE3C, UQCRH, VCL, VGLL4, WDR47, WIF1, WLS, WNK1, WNT5A, WSB2, ZBED1, ZBTB18, ZDHHC11, ZNF264, ZNF586
